Organism: Rattus norvegicus
Source: Enrichr library TG GATES 2020
Set type: genes differentially expressed in rat or human cells and tissues after a compound
Resource: https://toxico.nibiohn.go.jp/english/

Genes (44):
Alas1 Cirbp Epm2aip1 Prc1 Racgap1 Clec2l Tubb4b Rbm39 Adora2b Ugt2b34l1 Paqr7 Fmo5 Kifc1 Ivns1abp Inhba Nectin3 Tfrc Chn2 Pabpn1 Cyp1a2 Rfc4 P2rx7 Pabpc1l2a Acsm5 Aldh1a1
Irx1 RT1-CE5 Dab1 LOC100911030 Hao2 Gtpbp4 Eif3a Etv3 Spc24 Ptprs Galt Nfat5 Adh4 Acss2 Gsta3 Psma7 Bcl6 L3hypdh Sesn2

Set: 14d FP
